Organism: Mus musculus
Source: Enrichr library TF Perturbations Followed by Expression
Set type: genes differentially expressed after knockdown, knockout, mutation or overexpression of the named gene
Resource: http://www.ncbi.nlm.nih.gov/geo/

Up-regulated or higher (167):
A1bg, Acod1, Acp7, Acsbg1, Acy1, Adam1b, ADAM3A, Adgrl3, Afap1l2, Ahr, Amer3, Ankrd35, Dao, Areg, Arid5a, Arl5c, Begain, Bex1, Catsperb, Cav3, Ccdc116, Ccl5, Cd38, Cd4, Ceacam18,
Cemip, Cfap65, Chsy3, Clec4e, Cmklr1, Colec12, Cpm, Crmp1, Cxcl11, Dhcr24, Dpt, Eif4e1b, Emb, En1, Ephb3, Etnppl, Ext1, F13a1, Fads2, Fasn, Fcrlb, Fdps, Fgf1, Fgr, Foxs1,
Fsip2, Fxyd2, Gbp7, Gcnt2, Gemin4, Gjb3, Gjd2, Gng8, Gpat3, Gsta3, Gucy2c, Hemgn, Hgsnat, Hpgd, Hsd17b7, Ifnl2, Igf2bp3, Il1b, Il1r1, Il21r, Il22ra2, Itga8, Kcnj10, Kif21b, Krt20,
Krtap10-4, Lefty2, Lmod2, Lrrtm2, Lsamp, Mamdc4, Marco, Mefv, Mmp8, Mmp9, Mstn, Msx2, MT2A, Muc13, Muc20, Myzap, Naaladl2, Ncan, Nectin3, Nid2, Nmrk2, Nqo1, Nt5e, Nucb2, Olfm3,
Onecut3, Oxt, P2ry13, Pate2, Pax3, Pde4b, Pdyn, Pirt, Plxdc2, Polr1b, Popdc3, Pou5f1, Ppif, Prl, Procr, Ptger2, Ptgir, Ptn, Rcvrn, Ribc2, Rlbp1, Rtp2, SAA3P, Scimp, Sel1l3,
Sema4b, Serpinb12, Serpinb2, Spic, Slamf8, Slc15a2, Gda, Slc25a22, Slc39a4, Slc40a1, Slc44a3, Slc7a11, Slpi, Smcp, Acat2, Spin4, Spint1, Spns3, Sprr2b, St6galnac5, Stk40, Tarm1, Tbc1d23, Tifab, Tinag,
Tmem169, Tmem223, Trem1, Treml4, Trim15, Trpv5, Tubb2b, Ubl4b, Unc5cl, Uox, Vpreb3, Vrtn, Vsig4, Vsx2, Wnt2, Wwc2, Zfp112

Down-regulated or lower (211):
Adam1a, Adgra3, Adgre5, Adgrf4, Adra1a, Ahnak2, Ankrd12, Arhgap29, Arhgap32, Arhgef18, Arr3, Asph, Aspn, Axl, Bag3, Batf2, Bmpr1a, Cacna1a, Casp1, Catsperz, Cblb, Ccdc148, Cckar, Ccl8, Cd200r1l,
Cd5l, Cd69, Cd83, Cfap210, Chic2, Cibar1, Cirbp, Clec9a, CMAHP, Cnn3, Cox11, Cpne8, Creg2, Csf1, Cspg4, Ctse, Cttn, Cxcl9, Cyp2r1, Cysltr2, Dach1, Dcaf17, DEFB104A, Dis3, Dnase1l3,
Echdc1, Efr3b, Enkd1, Etfbkmt, Exog, Eya1, Eya4, Fabp3, Fan1, Fat3, Fbxo48, Fgl2, Flrt2, Flt1, Fmr1nb, Frk, Frmd6, Fsd1l, Gadd45b, Gas5, Gbp4, Gdf15, Gdf3, Glrx2, Gpr21,
Gspt2, Gstp1, H1f3, H2ac8, Hcn1, Hnmt, Htr2b, Hyal1, Ica1, Ifi44, Igkc, Insl6, Itgb3bp, Jchain, Kcna4, Kcnrg, KIAA1217, Klhl12, Klhl24, Kynu, Lce1b, Lgsn, Lifr, Lin9, Lipn,
Lox, Mamdc2, Map3k9, Mbnl3, Mcoln3, Mcph1, Mir142, Mir15b, Mir17, Mir19a, Mir20b, Mir222, Mir27b, Mir342, MIR499A, Mir505, Mir532, Mir99a, Mirlet7d, Mocos, Morc4, Mrgprf, Myo1d, Nanos1, Napsa,
Nat1, Nbea, Nck2, Neo1, Nexn, Nostrin, Nptx1, Nrg4, Oasl2, Otud1, Pam16, Pcp4l1, Pdcd10, Pde7b, Pdgfc, Phlda3, Phlpp1, Plaat3, Plk2, Plod2, Plppr1, Plscr1, Plscr4, Pnma3, Ppfibp2,
Prelid3a, Prr5l, Ptchd1, Ptpn20, Rab4a, Rbm44, Reps2, Rgs1, Rgs18, Rgs2, Rida, Zfp36, Rnf144b, Rnf7, Rpl13a, Rragb, Rrs1, Rsad2, Rsph9, Satb2, Scarna8, Scel, Sdc2, Sec22a, Sema3c,
Senp8, Serping1, Aig1, Sfxn4, Sgce, Ska1, Slc24a5, Slc39a10, Sln, Snord22, Snord32a, Snord33, Snord52, Snord61, Snord68, Snord73b, Snord87, Stard6, Tcaf1, Tceal1, Tent5c, Tfam, Tm4sf1, Tmem107, Tmem67,
Tmem74, Tnfsf10, Treml2, Tspan13, Tube1, Wdpcp, Xcr1, Xrcc5, Zc3h12b, Zmym1, Zng1

Gene set: STAT1 DEFICIENT MOUSE GSE48970 CREEDSID GENE 1520
Study: GSE48970
